BA-84-WN26_0.01uM
Homo sapiens, Harmonizome dataset NIBR DRUG-seq U2OS MoA Box Gene Expression Profiles

Dose=0.01uM, Triptolide, from Tripterygium wilfordii, >=98% (HPLC), solid, ERCC3 (TFIIH subunit) targeting ERCC3 (Novartis, 16220015)

Link: https://pubchem.ncbi.nlm.nih.gov/compound/16220015
Set type: drug perturbation
Association: gene-drug perturbation associations by differential expression of gene following drug perturbation
Measurement: gene expression by RNA-seq

Increased expression (117):
RPS19 RPL35 RPLP2 POLR2L S100A6 RPS18 NBEAL1 PFDN5 RNASEH2C FAU RPL30 RPS16 RPS15 RPL12 RPL10A RPS10 RPL36 NDUFA13 RPL11 MRPL57 RPS4X RPS3 ZNF90 GPX1 TMEM258
TUBA4A EEF1D NDUFS6 ATP5IF1 NDUFA11 C12orf57 ISG15 EIF3K UQCR11 UPP1 NDUFB11 TSTD1 TNF UBA52 RPS7 NENF DNAH3 NANS PSME2 TMEM219 CCNL2 RPS11 ZNHIT1 ATP5MF IFITM3
TIMM8B PSMA7 C20orf144 TMBIM6 NDUFS5 RPL15 FAM229B FRG2 ATP5PF YPEL1 DEF8 COX6A1 IER3IP1 PAGE2B NDUFA3 COX14 RNF181 POLR2A UXT GDF15 RPL19 RPL5 MRPL51 RPS14 DDTL
NDUFC2 SERTAD1 MSRB2 OAZ1 OCIAD2 COX8A SNAPC3 NDUFAF8 CNPY2 OST4 TXNDC17 PXDNL NDUFAF3 TMEM190 RPL13A PSMB6 NDUFB2 CYSRT1 DPM3 RPL37 SIKE1 ITM2C TOMM5 BLVRB NDRG1
DYNLL2 MRPL36 RPSA VMA21 NDUFA2 ATP5MG GSTM3 MYL12B KRT7 MEA1 VAMP1 EEF1B2 SUSD1 PRDX5 SNAP29 KLHL11 RPL27

Decreased expression (128):
DHRS2, HNRNPDL, RRM2, SNRPA, KRTAP2-3, ACTG1, LBHD1, PCLO, TUBB, MCRS1, PDLIM1, HSPA8, CDC20, SMG9, HSP90AB1, CTSC, ID1, TRA2B, KRT17, DCBLD1, KPNB1, HNRNPA1, APEX1, ID3, KRT75,
AATF, INTS4, EWSR1, CMTM3, CCT3, CPA4, UBE2C, SMIM7, VCP, HNRNPD, LRRN1, SNX5, SH3BP5, MAGED1, TRIM58, DNAJB12, TGM2, MCM7, KRT10, GSTM4, CHEK2, SFPQ, CITED2, NCF2, GLYCTK,
ZNF511, CDAN1, RAD18, PCBP1, UBE3A, HNRNPA0, HIGD2A, CCNB1, GRHPR, FRMD6, MAP3K7CL, TRIM16, CDC25C, MAB21L4, KAT5, ARHGAP19, HDGF, FIZ1, SRSF2, CGB8, MED11, CHTOP, CUTC, SF3A1, ARHGEF40,
HAUS8, EDARADD, MTHFD1, WDR18, BABAM2, EMG1, NPPB, WDR3, KRT34, MCM6, SERPINH1, PAX5, NR2C2AP, TFCP2, PPIL2, TPM1, ANXA2, ALKBH1, PLK2, CHD1L, CLIP3, NMD3, PITPNA, PEF1, NDUFS2,
LRIG3, ANP32B, GTF2H4, IMPDH2, SARS2, PDLIM4, HSPD1, PDXK, CRYAB, MLLT10, CCN2, PTPRF, CCDC12, RPUSD3, MYEOV, SREBF1, NBPF1, PRNP, ASS1, REPS1, PSMC5, PPP2R1A, CSNK1D, NUP62, SPSB2,
MED10, SERBP1, ZNF143
